BRD-K49669041_BX-912_MCF10A_24_h_10_um
Homo sapiens, Harmonizome dataset LINCS L1000 CMAP Signatures of Differentially Expressed Genes for Small Molecules

Set type: small molecule perturbation
Association: gene-small molecule associations by differential expression of gene following small molecule perturbation
Measurement: gene expression by L1000 assay

Increased expression (101):
- 1060P11.3
- ADGRG2 (adhesion G protein-coupled receptor G2)
- ANXA6 (annexin A6)
- APOD (apolipoprotein D)
- ARPC1B (actin related protein 2/3 complex subunit 1B)
- ATF3 (activating transcription factor 3)
- BASP1 (brain abundant membrane attached signal protein 1)
- BGN (biglycan)
- CAPG (capping actin protein, gelsolin like)
- CCN2 (cellular communication network factor 2)
- CEP15 (centrosomal protein 15)
- CFB (complement factor B)
- CFI (complement factor I)
- CHI3L1 (chitinase 3 like 1)
- CLDN10 (claudin 10)
- CLIC5 (CLIC family member 5)
- COL14A1 (collagen type XIV alpha 1 chain)
- COMP (cartilage oligomeric matrix protein)
- CSGALNACT1 (chondroitin sulfate N-acetylgalactosaminyltransferase 1)
- CTSS (cathepsin S)
- CYP1B1 (cytochrome P450 family 1 subfamily B member 1)
- DHCR24 (24-dehydrocholesterol reductase)
- DUSP1 (dual specificity phosphatase 1)
- EDN1 (endothelin 1)
- EGR1 (early growth response 1)
- ELF3 (E74 like ETS transcription factor 3)
- ENPP1 (ectonucleotide pyrophosphatase/phosphodiesterase 1)
- EVI2B (ecotropic viral integration site 2B)
- FABP4 (fatty acid binding protein 4)
- FBLN1 (fibulin 1)
- GGH (gamma-glutamyl hydrolase)
- GLRX (glutaredoxin)
- GLS (glutaminase)
- GPRC5A (G protein-coupled receptor class C group 5 member A)
- GSTM3 (glutathione S-transferase mu 3)
- H2AC6 (H2A clustered histone 6)
- H2BC12 (H2B clustered histone 12)
- H2BC12L (H2B clustered histone 12 like)
- H2BC5 (H2B clustered histone 5)
- HOPX (HOP homeobox)
- IFITM1 (interferon induced transmembrane protein 1)
- IL32 (interleukin 32)
- INHBA (inhibin subunit beta A)
- ISG20 (interferon stimulated exonuclease gene 20)
- ITGA3 (integrin subunit alpha 3)
- ITGB2 (integrin subunit beta 2)
- ITGBL1 (integrin subunit beta like 1)
- KRT17 (keratin 17)
- KRT19 (keratin 19)
- KRT7 (keratin 7)
- KRT81 (keratin 81)
- KYNU (kynureninase)
- LAMC2 (laminin subunit gamma 2)
- LDOC1 (LDOC1 regulator of NFKB signaling)
- LGALS1 (galectin 1)
- LSP1 (lymphocyte specific protein 1)
- LXN (latexin)
- MAP4K4 (mitogen-activated protein kinase kinase kinase kinase 4)
- MET (MET proto-oncogene, receptor tyrosine kinase)
- MMP7 (matrix metallopeptidase 7)
- MTSS1 (MTSS I-BAR domain containing 1)
- MVP (major vault protein)
- MXRA5 (matrix remodeling associated 5)
- NCF2 (neutrophil cytosolic factor 2)
- NEDD9 (neural precursor cell expressed, developmentally down-regulated 9)
- OAS1 (2'-5'-oligoadenylate synthetase 1)
- OSBPL10 (oxysterol binding protein like 10)
- PDZK1IP1 (PDZK1 interacting protein 1)
- PELI1 (pellino E3 ubiquitin protein ligase 1)
- PRKCD (protein kinase C delta)
- PROM1 (prominin 1)
- PTK2B (protein tyrosine kinase 2 beta)
- PTN (pleiotrophin)
- RGS2 (regulator of G protein signaling 2)
- RPL39L (ribosomal protein L39 like)
- S100A11 (S100 calcium binding protein A11)
- S100A2 (S100 calcium binding protein A2)
- SEL1L3 (SEL1L family member 3)
- SELENBP1 (selenium binding protein 1)
- SELENOP (selenoprotein P)
- SEPTIN6 (septin 6)
- SFN (stratifin)
- SHC1 (SHC adaptor protein 1)
- SIK1 (salt inducible kinase 1)
- SOX4 (SRY-box transcription factor 4)
- SRGN (serglycin)
- ST6GAL1 (ST6 beta-galactoside alpha-2,6-sialyltransferase 1)
- STX1A (syntaxin 1A)
- SULF1 (sulfatase 1)
- TACSTD2 (tumor associated calcium signal transducer 2)
- TFPI2 (tissue factor pathway inhibitor 2)
- TGM2 (transglutaminase 2)
- TM4SF1 (transmembrane 4 L six family member 1)
- TNFAIP6 (TNF alpha induced protein 6)
- TNFRSF10B (TNF receptor superfamily member 10b)
- TNFSF10 (TNF superfamily member 10)
- TNIP1 (TNFAIP3 interacting protein 1)
- TPBG (trophoblast glycoprotein)
- TRIL (TLR4 interactor with leucine rich repeats)
- TSC22D3 (TSC22 domain family member 3)
- TSPAN1 (tetraspanin 1)

Decreased expression (65):
ACSM3, ACTG2, ADRB2, ASCL1, ASF1B, ATP1B1, AUNIP, AURKB, CA2, CCNA2, CDC25A, CDC45, CDC7, CDCA3, CXCL12, CXCL9, DCT, DHFR, DR1, DSCC1, DTL, ELANE, EXO1, EZH2, GAL,
GINS1, GTSE1, H4C3, HACD3, HBE1, HMGB2, HMOX1, HNRNPA3, HNRNPAB, HPGD, JMJD6, KIF18B, LMNB1, MAOB, MCM10, MCM7, MKI67, MMP12, MYBL2, MYCL, MYLK, NOP16, POLE2, POLR3K, PRKAR2B,
PRKCA, RAD23B, RANBP1, RFC3, RNF167, RPL10, RRM2, S100A8, SCARB1, SRSF3, STMN1, SYNCRIP, TF, UBE2C, UBE2S
